CPC015 SKB 24H-suloctidil-10.0
Homo sapiens, Enrichr library LINCS L1000 Chem Pert

Set type: genes differentially expressed after treatment with a drug or compound
Resource: https://clue.io/

Up-regulated or higher (155):
CCND1, GALNT3, FHL5, ESR1, ZNF816, ASB6, PTK2B, PAXBP1, C5, ARMC6, PIP4K2A, ALX3, CCDC15, HLF, CHI3L1, PLSCR2, ACOT7, TMEM50A, CA4, PKLR, CACYBP, ZNF586, ALDH18A1, GNAT1, CCL25,
ALMS1, ALDH1L1, CLEC10A, RPL39L, DPT, PAX8, WSB2, SYK, PGGT1B, DSG2, MVB12B, DGCR8, MELK, NQO2, IGHM, ZNF814, ZNF813, CHMP6, ABCA5, ADCY9, ENTPD4, ARIH1, GP9, SLC30A10, ASF1B,
DNASE1L2, RPA1, ESM1, KCND3, APOOL, ARHGEF3, CD58, ERC2, FMO3, GADD45B, PODXL, HSPH1, SIKE1, STK10, NPEPL1, BCLAF1, POLR3F, AVIL, EPRS1, RPA2, ANXA2P1, GOLGA3, FKBP1A, ANK2, SLC39A4,
TIMP3, CNOT1, DGCR6L, CDHR1, GART, ACOX1, CDK13, HRAS, SERPINB13, SH3BP5, CD44, CCNI, REEP4, DYRK2, KAZN, CPS1, ATP6V0E1, GTPBP8, HEXB, GOLGA8A, CLCNKB, QPCTL, GOLPH3, ATF5, BCL2L13,
GGTLC1, RFX1, RPL18, B4GALNT1, SYNGR3, KNG1, SSTR3, TRAPPC3, CDK17, FGFR2, GGT1, ETF1, PTPRF, STAC, ATXN2L, UBE2C, GYS1, SLC29A1, ABCA1, DLX5, HEATR1, BFSP2, SPPL2B, MNAT1, CERS4,
GDI2, MTCL1, ATP2C1, DICER1, APOE, PPP2R5E, KERA, RNF167, RFPL2, HDAC6, BCR, SQLE, SLC3A2, OR7A5, CAD, CPNE6, AIRIM, PLXDC1, DTNA, AP2B1, MACF1, RREB1, ERLIN1, ALDOB, PMM2,
AGA, BICD2, SPINK2, SOX11, PLXNA1

Down-regulated or lower (53):
- AAK1 (AP2 associated kinase 1)
- AKAP13 (A-kinase anchoring protein 13)
- APLNR (apelin receptor)
- APRT (adenine phosphoribosyltransferase)
- ARHGAP12 (Rho GTPase activating protein 12)
- ASMT (acetylserotonin O-methyltransferase)
- ATG4A (autophagy related 4A cysteine peptidase)
- ATP6V0A1 (ATPase H+ transporting V0 subunit a1)
- ATP9A (ATPase phospholipid transporting 9A)
- AURKA (aurora kinase A)
- BBS4 (Bardet-Biedl syndrome 4)
- BCLAF1 (BCL2 associated transcription factor 1)
- BTBD7 (BTB domain containing 7)
- CALHM2 (calcium homeostasis modulator family member 2)
- CCDC25 (coiled-coil domain containing 25)
- CCL18 (C-C motif chemokine ligand 18)
- CD7 (CD7 molecule)
- CDC14B (cell division cycle 14B)
- CDH6 (cadherin 6)
- CHERP (calcium homeostasis endoplasmic reticulum protein)
- CHRNA4 (cholinergic receptor nicotinic alpha 4 subunit)
- CMPK1 (cytidine/uridine monophosphate kinase 1)
- CNOT3 (CCR4-NOT transcription complex subunit 3)
- CNOT8 (CCR4-NOT transcription complex subunit 8)
- COA1 (cytochrome c oxidase assembly factor 1)
- COX7A2 (cytochrome c oxidase subunit 7A2)
- COX7B (cytochrome c oxidase subunit 7B)
- CPNE3 (copine 3)
- CRB1 (crumbs cell polarity complex component 1)
- DECR2 (2,4-dienoyl-CoA reductase 2)
- DNTTIP2 (deoxynucleotidyltransferase terminal interacting protein 2)
- DRD1 (dopamine receptor D1)
- EIF4B (eukaryotic translation initiation factor 4B)
- ELOC (elongin C)
- GAPDH (glyceraldehyde-3-phosphate dehydrogenase)
- GMFB (glia maturation factor beta)
- HADHA (hydroxyacyl-CoA dehydrogenase trifunctional multienzyme complex subunit alpha)
- HAGH (hydroxyacylglutathione hydrolase)
- IER3IP1 (immediate early response 3 interacting protein 1)
- IFI44L (interferon induced protein 44 like)
- KLK10 (kallikrein related peptidase 10)
- LAMB4 (laminin subunit beta 4)
- NCKAP1 (NCK associated protein 1)
- NPHS1 (NPHS1 adhesion molecule, nephrin)
- NPHS2 (NPHS2 stomatin family member, podocin)
- NUP98 (nucleoporin 98 and 96 precursor)
- ODAD2 (outer dynein arm docking complex subunit 2)
- RAD9A (RAD9 checkpoint clamp component A)
- RETREG2 (reticulophagy regulator family member 2)
- SHC1 (SHC adaptor protein 1)
- SLC26A1 (solute carrier family 26 member 1)
- TESK1 (testis associated actin remodelling kinase 1)
- TM4SF1 (transmembrane 4 L six family member 1)
